Set: CSF1R.FLT1.FLT3.FLT4.KDR.KIT.PDGFRA.PDGFRB CPC014 VCAP 24H:BRD-K86930074-001-01-9:10
Species: Homo sapiens
Database: KEA3, L1000FWD kinase drug targets library
Content: genes that change under drugs that target the kinase (L1000)

Genes (417):
BLVRB, FLRT2, ISYNA1, SKP2, SMARCA2, ZFPM2, AZGP1, CA2, MT1M, NIBAN1, HSD17B12, HACD1, ACAT2, HMMR, CYP51A1, KIF20A, CDK14, CHI3L1, HSPA6, CDC50B, IFI27, G6PD, CD47, FGFR3, WBP2,
EZR, TPD52L1, LBH, CKB, QPRT, NSDHL, CLC, BID, THBS4, DHCR7, ERBB2, CAB39, BRCC3, CMC4, CAPN3, SERPINB9, LRP10, DHCR24, CIDEC, IFRD2, MCAM, SMC4, LITAF, RRM2, RHOB,
COL1A1, S100A12, MS4A12, CENPA, ARPP21, LSS, DCT, RAPGEF2, CILP, ACLY, KCNJ16, IDO1, PTTG1, MAP1B, PENK, CDKN3, PI3, REG3A, MVK, FABP5, AGTR1, SCD, FLNA, GRINA, AARS1,
SPARC, AOC3, USP48, MELK, SQLE, SERPINB4, THBS2, VBP1, SPOCK1, MSLN, EPHA4, SCNN1A, TNFRSF11B, IDI1, KDM5D, FMOD, CYP1B1, FADS1, LMNB1, ABHD4, ACSL5, KDM6A, HSPA8, ACSL3, SPINK2,
OPTN, PTPRF, FILIP1L, ACTN1, UBL4A, MCM2, SFRP1, FASN, FOXO1, MAGEB2, GUCY1A1, TMEM97, BCAP31, TM4SF1, CXCL8, PSD3, CAVIN1, ACACA, CEACAM8, EZH2, SLC43A3, GPX2, LGALS3, PAGE4, RDH11,
PRC1, ZYX, MUC7, ASRGL1, IGF1R, ACKR3, PIR, LPGAT1, RFC2, UGDH, SSR4, IGHM, SELENOP, GPD1, BIK, HMGCS1, BRCA1, PGD, CYB5A, TMSB15A, HOMER2, SLC26A3, LGMN, CCNA2, EGR3,
F8, CA1, NETO2, TTK, GSTA4, CCL20, IFI6, SREBF2, NCAPG, SLC2A6, RNASE1, PIP, MCM5, FUCA1, CENPU, PLK2, COL10A1, UBE2C, ATP8A1, FAM50A, STATH, SC5D, CDC25B, ZWINT, IDH1,
MT1X, CORO1A, CD44, COCH, LAMP3, INSIG1, DTL, SOX4, CCND2, SRSF6, AQP1, OXA1L, RASA4, MAVS, ASPM, SLC26A2, TM7SF2, IRAK1, KTN1, CD177, ELOVL6, CIRBP, NPDC1, CLU, PSPH,
MT1E, SLC1A1, VAT1, NTS, PRR13, ELOVL5, EIF4B, TACSTD2, TRIB2, TMEM158, RRS1, PTGDS, MSMO1, LDLR, DDX3Y, ZBTB10, DUSP4, PDP1, CES1, FZD7, HLA-DQA1, CETN2, AREG, SLC5A6, NECTIN3,
FBP1, PNOC, F2RL1, CDH1, VOPP1, NPY, ADGRL2, RAPGEF5, DDIT4, HOXA10, RUFY3, FABP7, FAM3A, MTUS1, SLC10A3, MAP4, SLC25A13, CD36, IARS1, PCBP2, LTF, ANKRD10, KAZN, BAG3, SEMA3C,
FADS2, AACS, TMEM135, IDH3G, HSPG2, CAV1, EAF2, TFE3, SLC16A3, CPB1, ATP6AP1, C7, COL5A2, CARS1, PTGIS, ME1, FDPS, HOPX, ACACB, FGFBP1, SLC25A37, NDC80, SLC15A2, SLC24A3, SRPX,
OLFM4, CTSC, EFHD1, TMEM255A, STS, PNPLA3, ATP1B1, CD38, STMN1, SNRPB, RBM6, VCAN, HEG1, MSX1, HSD17B7, IGFBP3, IGKV1-5, EPS8L2, ANPEP, POLE2, DCN, UBE2S, SLC2A5, CD24, STXBP1,
CCNB2, CLCA4, SOD2, DBI, EBP, CDC20, APOBEC3B, AGR2, CBS, SAMSN1, FCN1, TOP2A, SCARB1, DCK, XIST, GCLC, DKC1, CKAP2, PSMB9, CAV2, MMP9, PCLAF, ATF3, TUBB6, KIF2C,
ARMCX2, KLF5, TCTN1, SFRP4, TARBP1, DDX39A, KRT15, HIC2, PLIN1, CHST2, PADI2, BTN3A2, XBP1, MVD, ST7, ATF5, MARCKSL1, AMD1, HSPA2, ADIPOQ, TKT, NQO1, PBK, CD320, CSTA,
SPAG1, TNS1, HMGCR, ZNF512B, TNFSF10, ALDOC, SLC27A2, MFAP5, HES1, COL16A1, MYO6, AKR1C3, AHR, KRT18, PER2, BIRC5, TMED3, PRKCA, HLF, CX3CR1, MT1F, DESI2, CDK1, SULF1, DLGAP5,
BCL6, CXCL1, FDFT1, SNX5, COL14A1, CXCL14, SLC7A11, VAMP3, ANXA1, MDFIC, LCN2, CCL2, RAB40B, EIF1AY, NUPR1, TIAM1, CDK19, CXCL13, KLHL21, PPM1B, BEX3, AKR1C2, ABCC5, ISG15, PRKCB,
SPARCL1, MT1H, ANXA9, CLCA1, KLF4, KIAA0753, AKR1C1, GATA2, TSPAN8, ASPN, PAPSS1, CDC25A, FGG, HOOK2, GSTP1, PRG2, MME
